Organism: Homo sapiens
Source: Enrichr library LINCS L1000 Chem Pert
Set type: genes differentially expressed after treatment with a drug or compound
Resource: https://clue.io/

Up-regulated or higher (96):
- HSP90B1 (heat shock protein 90 beta family member 1)
- H1-2 (H1.2 linker histone, cluster member)
- SC5D (sterol-C5-desaturase)
- RABEP2 (rabaptin, RAB GTPase binding effector protein 2)
- DSP (desmoplakin)
- IDH1 (isocitrate dehydrogenase (NADP(+)) 1)
- DPP4 (dipeptidyl peptidase 4)
- GLUL (glutamate-ammonia ligase)
- CRIP1 (cysteine rich protein 1)
- H2BC5 (H2B clustered histone 5)
- TOX3 (TOX high mobility group box family member 3)
- HMGCS1 (3-hydroxy-3-methylglutaryl-CoA synthase 1)
- PIK3R3 (phosphoinositide-3-kinase regulatory subunit 3)
- IFNGR1 (interferon gamma receptor 1)
- H3C10 (H3 clustered histone 10)
- SEL1L3 (SEL1L family member 3)
- TPD52L1 (TPD52 like 1)
- SCPEP1 (serine carboxypeptidase 1)
- ABCC5 (ATP binding cassette subfamily C member 5)
- SULT1C2 (sulfotransferase family 1C member 2)
- CD24 (CD24 molecule)
- HMOX1 (heme oxygenase 1)
- NSDHL (NAD(P) dependent 3-beta-hydroxysteroid dehydrogenase NSDHL)
- IRF9 (interferon regulatory factor 9)
- SEPHS2 (selenophosphate synthetase 2)
- CYP1B1 (cytochrome P450 family 1 subfamily B member 1)
- F13A1 (coagulation factor XIII A chain)
- TP53I3 (tumor protein p53 inducible protein 3)
- CFB (complement factor B)
- NDRG1 (N-myc downstream regulated 1)
- CTSA (cathepsin A)
- SPON2 (spondin 2)
- ACKR3 (atypical chemokine receptor 3)
- CD46 (CD46 molecule)
- PBXIP1 (PBX homeobox interacting protein 1)
- TACSTD2 (tumor associated calcium signal transducer 2)
- GAA (alpha glucosidase)
- BBS1 (Bardet-Biedl syndrome 1)
- SYT17 (synaptotagmin 17)
- SQLE (squalene epoxidase)
- JAG1 (jagged canonical Notch ligand 1)
- KDM5D (lysine demethylase 5D)
- NISCH (nischarin)
- ATP10D (ATPase phospholipid transporting 10D (putative))
- IFI6 (interferon alpha inducible protein 6)
- NPIPB3 (nuclear pore complex interacting protein family member B3)
- TPP1 (tripeptidyl peptidase 1)
- MYL9 (myosin light chain 9)
- DHCR24 (24-dehydrocholesterol reductase)
- SATB1 (SATB homeobox 1)
- SIDT2 (SID1 transmembrane family member 2)
- ABLIM1 (actin binding LIM protein 1)
- UCP2 (uncoupling protein 2)
- MAGED2 (MAGE family member D2)
- DAB2 (DAB adaptor protein 2)
- RPS4Y1 (ribosomal protein S4 Y-linked 1)
- CXADR (CXADR cell adhesion molecule)
- CYP51A1 (cytochrome P450 family 51 subfamily A member 1)
- S100A8 (S100 calcium binding protein A8)
- H2BC12 (H2B clustered histone 12)
- TPST2 (tyrosylprotein sulfotransferase 2)
- SAT1 (spermidine/spermine N1-acetyltransferase 1)
- CDIPT (CDP-diacylglycerol--inositol 3-phosphatidyltransferase)
- ABAT (4-aminobutyrate aminotransferase)
- SLC12A2 (solute carrier family 12 member 2)
- MVP (major vault protein)
- S100P (S100 calcium binding protein P)
- GLS (glutaminase)
- FGG (fibrinogen gamma chain)
- MAF (MAF bZIP transcription factor)
- CLU (clusterin)
- MSMO1 (methylsterol monooxygenase 1)
- ADO (2-aminoethanethiol dioxygenase)
- MSMB (microseminoprotein beta)
- QPCT (glutaminyl-peptide cyclotransferase)
- CDH1 (cadherin 1)
- MYO6 (myosin VI)
- PALLD (palladin, cytoskeletal associated protein)
- GSN (gelsolin)
- PI3 (peptidase inhibitor 3)
- HSPA1A (heat shock protein family A (Hsp70) member 1A)
- IFI27 (interferon alpha inducible protein 27)
- H2AC6 (H2A clustered histone 6)
- NEAT1 (nuclear paraspeckle assembly transcript 1)
- PIK3IP1 (phosphoinositide-3-kinase interacting protein 1)
- GOLGA8A (golgin A8 family member A)
- PCP4 (Purkinje cell protein 4)
- C3 (complement C3)
- ZNF91 (zinc finger protein 91)
- PPL (periplakin)
- LAMB2 (laminin subunit beta 2)
- DACH1 (dachshund family transcription factor 1)
- H2BC21 (H2B clustered histone 21)
- GRN (granulin precursor)
- CCNG2 (cyclin G2)
- ANXA4 (annexin A4)

Down-regulated or lower (162):
ADORA2B, ANP32E, ANXA1, APOBEC3B, ARL4C, ASF1B, ASPM, ATAD2, AURKA, AURKB, BARD1, BDH1, BIRC5, BLM, BRCA1, BUB1, BUB1B, CA1, CA2, CCNA2, CCNF, CDC20, CDC25A, CDC6, CDCA3,
CDCA4, CDCA8, CDK1, CDKN3, CDT1, CENPA, CENPE, CENPF, CENPN, CENPU, CEP55, CHAF1A, CKS1B, CLEC2B, COL5A1, DBF4, DEPDC1, DHFR, DKK1, DLGAP5, DLK1, DNAJC9, DONSON, DTL, EIF1AX,
EIF4EBP1, EIF5, ESPL1, EXO1, EZH2, FANCI, FBXO5, FEN1, FOSL1, FOXM1, GAL, GINS1, GINS2, GTSE1, H2AZ1, HJURP, HMGA1, HMGB1, HMGB2, IFI16, IGF2BP3, IGL, JADE2, KIF11, KIF14,
KIF15, KIF18B, KIF20A, KIF23, KIF4A, LIG1, LMNB2, MAD2L1, MCM10, MCM2, MCM3, MCM4, MCM5, MCM6, MCM7, MELK, MKI67, MSH2, MSH6, MTHFD1, MTHFD2, MYBL2, MYC, NAP1L1, NCAPG,
NCAPG2, NCAPH, NDC80, NEK2, NIBAN1, NSD2, PBK, PCLAF, PCNA, PDE4B, PHGDH, PHLDA1, PLAT, PLAUR, PLK1, PLK4, POLE2, PRC1, PRIM1, PSAT1, PSRC1, PYCR1, RACGAP1, RAD51, RANBP1,
RFC2, RFC3, RFC4, RGS2, RHOBTB3, RNASEH2A, RRM1, RRM2, SEPHS1, SHCBP1, SIVA1, SLC7A1, SMC2, SMC4, SPC25, SPRY2, STMN1, SUV39H1, TACC3, TFDP1, TFF3, TIMELESS, TK1, TLCD3A, TMPO,
TOP2A, TPBG, TPX2, TRIP13, TTK, TYMS, UBR7, UPP1, USP1, VRK1, XIST, YKT6

Gene set: LJP006 HCC515 24H-PHA-793887-0.37
